IBA57
Homo sapiens, CM4AI KOLF21J CRISPRi Gene Perturbation Atlas, Harmonizome

Up-regulated genes (180):
CLTA, NDUFA1, CCL19, PTCH1, CATSPER1, GNG13, KANTR, PTPN1, UBQLN3, PTPN22, TDRD5, SPON1, SRGN, FMO1, PECAM1, IBSP, PDS5B, OR1C1, PDF, TDO2, GPD1, RPL35, NXPH3, CLXN, DNASE2B,
MLC1, HAUS4, LY6G6C, TMEM215, NUP188, RPS23, PCDHGB1, FAM131C, TMEM176A, TTR, PKD1L1, OPN1LW, GSC, KLHL41, ASB10, GJB1, PYGO1, ELAVL4, MTNR1B, ATOH1, RMND5B, TBC1D3L, AQP8, GLT6D1, CNTN6,
MSTN, NPAT, PKD2L1, RPL5, CST9, RBBP8NL, ZNF556, NPAP1, ST6GALNAC2, PCP2, GRAP, RPS27L, TMEM235, TCEAL3, MPI, FZD1, CCNI2, GLDN, TGM5, ENHO, FSCN2, SLC25A2, TSC1, GOLGA7B, OLIG3,
GNPTG, TZMP1, C1QBP, SLC43A1, ORM1, ADRA1B, RPS15, ZZZ3, LOC114841035, TEX29, SLC17A8, FPR1, SINHCAF, CFHR3, STRA8, CLEC18C, MRPL38, PLA2G2C, ISL1, HID1, PCK1, ELK4, EVI2B, CCL15, CD22,
C1GALT1C1L, TPPP3, FAM153A, SPAM1, TARM1, GFY, RPS15A, SLC9A3, GATA1, WFDC9, TBKBP1, RIIAD1, LIX1, PDLIM4, AKR7A3, COX4I2, HMGN2, PRUNE1, PCTP, GMFG, DNASE1L2, PATE2, FIMP1, CLEC5A, VWA5B2,
MUC5B, OOSP1, OR2AT4, ELOA2, MMP1, CASP4, PVRIG, SAMD11, KLK15, TMEM207, SMIM35, SLC7A9, ALLC, RPS27A, RPLP0, LYLDT1, RHOC, AMN, RPS14, FGL1, PI16, AMER3, IHO1, TRIM31, PODN,
VSX2, SLA2, ZNF583, PRL, FBXL8, CLGN, KCNB2, PGM5, HHAT, PLB1, ING2, H2AP, SLITRK3, METTL13, AKR7L, CNTF, CSNK2A2IP, ALG10B, REX1BD, ARHGAP26, TOX4, TBC1D10C, PRSS38, ADH1B, GLOD5,
IRX5, KRT86, ACY3, MGAM2, ZNF174
